Silenced gene: BDH2
Species: Homo sapiens
Database: CM4AI KOLF21J CRISPRi Gene Perturbation Atlas, Harmonizome

Up-regulated genes (219):
A1CF ABCG5 ACCSL ACOT1 ACSL5 ACVRL1 ADAMTSL2 ADAT3 ADGRF5 ADGRG3 AGT AHCYL2 ANAPC7 ANO3 ANXA9 APOA5 APOBEC3H AQP1 ARID5B ART4 ASAH2 ASB5 ATG9B BCO1 BLTP3B
BOLA2 BPIFC C11orf91 C17orf113 C1orf141 C1orf232 C2orf80 C7 C8orf48 CAAP1 CACNA1H CATSPERD CCDC42 CCR6 CD160 CDX1 CEMP1 CGA CHD6 CKS1B CLDN22 CLIP2 CLRN1 CLVS2 CNGA1
CRB3 CRHR1 CSF3R CYP26A1 CYP2A13 CYP2C18 DCLRE1C DDN DNAH12 DRC5 DSG1 DUSP9 EIF2B2 EMP3 EPHB3 ESRRG EXTL1 FADD FAM167A FBXO40 FBXO9 FCER1G FGD2 FITM1 GAD1
GDF5 GJB6 GLRA3 GOLGA8R GPR50 GSG1 GUCY2F H2BC13 HACD3 HAMP HCN2 HEATR9 HES7 HGF HHAT HPSE HSD17B1 HTR3E ICAM4 IER5L IL37 IL5RA IRX5 ISLR2 ITPRID1
JAG2 KCNA5 KCNK4 KCNRG KLHL33 KMT2D KRTCAP2 KY LAMP3 LOC112694756 LOXL4 LRG1 LRRC32 LRRC36 LST1 MAGEB1 MAGIX MIOX MOV10L1 MRLN MSMP MST1 NAA80 NCBP2 NOL10
NYX OR10A2 OR10G3 OR1B1 OR7C1 PCDHGA4 PCDHGC3 PDF PDZRN4 PI4KA PIM3 PKDREJ PLA2G12B PMIS2 POF1B POLB PRG4 PROK2 PRPH2 PRSS38 PSD2 PSG9 PTPN20 R3HDML RAB36
REM2 RHCG RIMBP2 RIMS1 RNASE6 RYK SBSN SCIN SCN10A SEMA3G SENP8 SERPINB4 SH3BGR SIDT1 SIRPB2 SIX1 SLC17A1 SLC17A8 SLC22A25 SLC25A41 SLC35A5 SLC46A3 SLC5A11 SLC5A7 SLC7A10
SLC9B1 SLITRK2 SNRPF SPACDR SPART SPDYE17 SQOR ST18 STAB1 SVOP SYTL4 TAS2R19 TCIM TEX48 THEM5 TLR6 TLX3 TMEM106A TMEM184A TMEM219 TMPRSS13 TNFSF13 TOB1 TRIM7 TRIR
TRPM5 TSPAN19 TTPAL TUBGCP5 UBXN10 UBXN4 VAV1 WFDC11 WFDC6 WNT4 YIPF7 ZAN ZFP92 ZG16B ZNF24 ZNF324B ZNF404 ZNF726 ZXDC
